Organism: Homo sapiens
Source: Enrichr library RNAseq Automatic GEO Signatures Human
Set type: genes differentially expressed between conditions of a GEO RNA-seq study

Up-regulated or higher (250):
A2ML1, ABCC3, AC010970.2, AC013461.1, AC113404.1, AC145212.1, AC255093.2, ACAD11, ADIRF, ADTRP, AKR1B1P8, AL592183.1, ALOX12B, ALOX15B, APCDD1, ARHGAP26, ARTN, AZGP1, BPIFC, BTBD16, CA12, CALML3, CALML5, CARD18, CASP1,
CASZ1, CDH13, CDH4, CDHR1, CDSN, CERS3, CES2, CFAP263, CLCA2, CLDN1, CLEC2A, COMMD1, CPS1, CRCT1, CRYAB, CSPG4, CWH43, DAZ1, DCT, DEFB1, DKK1, DMKN, DSC1, DSG1, DUOX1,
DYRK3, ECM2, EDA2R, EEF1GP7, EMX2, EN1, ENTPD2, ENTPD3, ERO1B, EVA1C, EVPL, FAM24A, FAM25A, FAM25C, FGFBP1, FKBP5, FLG, FLG2, FOLR3, FOXE1, FOXN1, FOXP2, FOXQ1, FZD10, GABRE,
GCLC, GNA15, GNAL, GPNMB, GPR15LG, GPSM2, GPX2, GREP1, GSDMA, H2BC3, H3C3, HCG4P5, HEPHL1, HLA-A, HLA-F, HLA-V, HMGB3P8, HOXA10, HOXA7, HOXA9, HOXC10, HOXC11, HOXC12, HOXC8, HR,
HSP90AA6P, HSPA5, HTRA1, IFI27, IFNK, IGFL1, IGFL3, IL18, IL1RN, IL22RA1, IVL, KITLG, KLK10, KLK11, KLK5, KLK7, KPLCE, KPRP, KRT1, KRT10, KRT14, KRT16, KRT16P4, KRT16P6, KRT31,
KRT6B, KRT6C, KRT75, KRTDAP, LAMB4, LCE1A, LCE1B, LCE1C, LCE1E, LCE1F, LCE2B, LCE2C, LCE3D, LCE3E, LCE6A, LCN2, LGALS7, LGALS7B, LORICRIN, LSP1, LTB4R, LTBP4, LY6D, LYST, MGAT2P1,
MMRN2, MST1R, MYO1B, NCCRP1, NIPAL2, NLRP1, NLRP10, NOD2, NOS1, NPAS2, OAS2, PDZK1IP1, PHACTR3, PI3, PITPNM3, PKP1, PLA2G4E, PLA2G4F, PLCH2, PLEK2, PNLIPRP3, POF1B, POSTN, PPDPFL, PPP1R3C,
PPP2R2C, PRSS3, PTK6, RAET1E, RAET1G, RAET1L, RAPGEFL1, RASSF6, RFX2, RHBDL2, RHCG, RORA, RP1-20N18.10, RP11-310H4.6, RP11-310K10.1, RP11-443P15.2, RP11-467L13.5, RP11-763B22.11, RPSAP38, RPTN, RRAD, RTN4RL1, S100A2, S1PR5, SAA1,
SACK1C, SBSN, SCN4B, SCNN1B, SDCBP2, SDR16C5, SDR42E1, SERPINA12, SERPINB13, SERPINB3, SERPINB4, SERPINB5, SERPINB7, SGPP2, SLAMF7, SLC22A15, SLC22A3, SLC5A1, SLC6A11, SLPI, SLURP1, SPINK5, SPRR1A, SPRR1B, SPRR2A,
SPRR2B, SPRR2D, SPRR2E, SPRR2F, SPRR2G, SULT2B1, THBS2, THSD1, TM4SF1, TMEM45B, TNFRSF14, TNPO1P3, TP53AIP1, TRIM4, TSLP, TYRP1, UPK3B, UPK3BL1, VDR, WFDC12, WFDC5, XDH, XG, ZBTB16, ZFP57

Down-regulated or lower (250):
AC016708.2, ACHE, ADGRL2, AFAP1, AGO2, AGPAT1, AKAP12, AKAP8, AL034550.1, ARHGAP17, ARID1A, ARID3A, ARMCX2, ATF7IP, ATP11A, ATP5PB, B4GALT5, BAHCC1, BCAT1, BCL9, BEX3, BRPF3, BRSK1, C1orf198, CADM1,
CALM1, CALM3, CASTOR2, CD276, CFL1, CHD8, CHMP4B, CITED2, CLDN6, CMTM3, CNN3, CRISPLD1, CTB-63M22.1, CTC-575D19.1, CXXC5, CYBA, CYFIP2, DAG1, DAPK1, DDX3Y, DIPK1B, DNAJA1, DOT1L, DTX4, DYSF,
EIF4EBP2, ELAPOR2, EMC10, EP300, EPB41L1, EVL, EXOSC10, FADS1, FADS2, FARP1, FASN, FBXL7, FERMT2, FIGN, FKBP10, FKBP1B, FKBP3, FNBP1L, FOXP4, FSTL1, GAPDH, GCN1, GDF11, GLCCI1, GLIS2,
GLRX5, GNA12, GOLM1, GRIN2D, GTF2IP4, GTF3C2, H2AZ1, H3-3A, HCFC1, HMGA2, HSPA8, IGF2BP1, IGF2BP3, IGFBP2, INPP5F, ITM2C, KDM1A, KDM5B, KDM5D, KIAA1549, KLHDC3, KRAS, KRT18, KRT8, LPCAT1,
LRP1, LRRN1, LTBP1, LZTS2, MAGED4, MAGED4B, MAGEH1, MARCKSL1, MCRIP1, MDK, MEIS3P1, MEST, MGAT3, MGRN1, MGST3, MID1, MLLT11, MPDZ, MTCH1, MTND4P12, MYH10, MYO9B, NDN, NECTIN2, NEFH,
NHSL2, NIPSNAP1, NLGN4Y, NLK, NLRP2, NME4, NPIPB5, NR2F6, NREP, NT5DC2, OBSL1, PALM, PBX1, PCDHA11, PCDHAC1, PCDHB5, PCGF2, PEG10, PGAP6, PGP, PIP5K1C, PKIB, PLAGL2, PLEKHG2, PLXND1,
PNKD, POMP, POTEF, PRAG1, PRDX1, PRDX4, PRMT2IP, PRR13, PSMB1, PSMB3, PSMB4, PSMB5, PSMC3, PSMD2, PTBP1, PTOV1, PTPRJ, PTPRU, PXDN, QPRT, RAB15, RAB31, RAI14, RBM12, RBPMS,
RCN1, RERE, RNF38, RP11-231C14.4, RPS4Y1, RRP7A, SAMD11, SAP130, SEC24A, SEPTIN11, SEPTIN6, SERPINH1, SHANK2, SHROOM3, SLC1A3, SLC25A13, SLC25A4, SLC2A3, SLC37A1, SLC39A10, SLC5A6, SMARCA1, SORT1, SOX4, SPPL2B,
SRP14, SRRT, SRSF9, STRA6, SYNGR1, TAF4, TARDBP, TCF7L1, TCF7L2, TENM3, TET3, TLE4, TMCC2, TMSB4X, TNS3, TP53BP1, TP53BP2, TPI1, TPM3, TRAF4, TRIM6, TRIML2, TRIOBP, TRO, TRRAP,
TTYH3, TUBA1A, TUBA1B, TUBA1C, TUBB, UBAP2, UBB, ULK1, USP11, USP22, USP9Y, UTRN, UTY, VCP, VN1R81P, VPS25, WDR6, ZMIZ1, ZMYM3, ZNF362, ZNF462, ZNF608, ZNF618, ZNF652, ZNF697

Gene list: P63 Stratified Ectodermal Dysplasia GSE120107 1
Study: GSE120107
